Set: CPC009 HEPG2 6H-aminoglutethimide-10.0
Species: Homo sapiens
Database: Enrichr library LINCS L1000 Chem Pert
Set type: genes differentially expressed after treatment with a drug or compound
Resource: https://clue.io/

Up-regulated or higher (52):
- ALPK1 (alpha kinase 1)
- ERAP1 (endoplasmic reticulum aminopeptidase 1)
- INF2 (inverted formin 2)
- TBC1D1 (TBC1 domain family member 1)
- AKAP13 (A-kinase anchoring protein 13)
- CCL2 (C-C motif chemokine ligand 2)
- ALG12 (ALG12 alpha-1,6-mannosyltransferase)
- BCL6 (BCL6 transcription repressor)
- CHAC1 (ChaC glutathione specific gamma-glutamylcyclotransferase 1)
- KCNN1 (potassium calcium-activated channel subfamily N member 1)
- KCNJ5 (potassium inwardly rectifying channel subfamily J member 5)
- ARHGEF17 (Rho guanine nucleotide exchange factor 17)
- H2BC8 (H2B clustered histone 8)
- GALNT10 (polypeptide N-acetylgalactosaminyltransferase 10)
- ABI2 (abl interactor 2)
- HTR5A (5-hydroxytryptamine receptor 5A)
- CXCR4 (C-X-C motif chemokine receptor 4)
- CDK10 (cyclin dependent kinase 10)
- GRK6 (G protein-coupled receptor kinase 6)
- ZNF821 (zinc finger protein 821)
- MSX1 (msh homeobox 1)
- IQSEC3 (IQ motif and Sec7 domain ArfGEF 3)
- CTSE (cathepsin E)
- TJAP1 (tight junction associated protein 1)
- PGM5 (phosphoglucomutase 5)
- COMMD8 (COMM domain containing 8)
- KLHDC8A (kelch domain containing 8A)
- AOAH (acyloxyacyl hydrolase)
- KAZALD1 (Kazal type serine peptidase inhibitor domain 1)
- ASB4 (ankyrin repeat and SOCS box containing 4)
- KLHL9 (kelch like family member 9)
- COCH (cochlin)
- PATJ (PATJ crumbs cell polarity complex component)
- IL6ST (interleukin 6 cytokine family signal transducer)
- UBR7 (ubiquitin protein ligase E3 component n-recognin 7)
- KIF18B (kinesin family member 18B)
- KDM3A (lysine demethylase 3A)
- TAFAZZIN (tafazzin, phospholipid-lysophospholipid transacylase)
- CACNB2 (calcium voltage-gated channel auxiliary subunit beta 2)
- HAVCR1 (hepatitis A virus cellular receptor 1)
- DEFB1 (defensin beta 1)
- HSPG2 (heparan sulfate proteoglycan 2)
- DBI (diazepam binding inhibitor, acyl-CoA binding protein)
- NFKBIB (NFKB inhibitor beta)
- ARID4B (AT-rich interaction domain 4B)
- BMAL1 (basic helix-loop-helix ARNT like 1)
- IGF1R (insulin like growth factor 1 receptor)
- KLK8 (kallikrein related peptidase 8)
- IL16 (interleukin 16)
- ZNF83 (zinc finger protein 83)
- ECEL1 (endothelin converting enzyme like 1)
- ABCC5 (ATP binding cassette subfamily C member 5)

Down-regulated or lower (44):
GULP1, ARHGAP35, CIB2, CAPRIN2, HEATR1, ATP2B2, BCL10, DNAJC6, HCG4B, NALF2, CPS1-IT1, ACADL, HADHA, CD47, DHRS2, DYNC1LI2, CCDC25, AQP1, LDHC, ATXN7L1, GAR1, IKBKB, GINS1, OPCML, FXR1,
CDC14B, CMA1, DPY19L2P2, CDC14A, ATF4, ARPC4, ASMT, B9D2, GRIP2, CD69, BMP2K, EDA2R, MMP1, FMO2, AKR1C3, IGFBP1, BCKDK, KYAT3, ASAP3
